# BRD-K33272502_DG-041_DV90_6.0_h_40.0_um

Organism: Homo sapiens
Source: Harmonizome dataset LINCS L1000 CMAP Signatures of Differentially Expressed Genes for Small Molecules
Set type: small molecule perturbation
Association: gene-small molecule associations by differential expression of gene following small molecule perturbation
Measurement: gene expression by L1000 assay

Increased expression (82):
1060P11.3, ACKR3, ADGRG2, ADIPOQ, ADIRF, AKR1C1, AKR1C2, AKR1C3, ALDH1A3, AMFR, AOPEP, AREG, ATF3, BCL6, BMP2, C1orf116, C2CD2, CD9, CDC42, CHAC1, CPE, CRABP1, DDIT3, DDIT4, DHRS2,
DHRS3, DKK1, DLC1, EGR1, EIF2S3, EIF5A, EMP1, EREG, ESRP1, F2RL1, FABP4, FAIM, FDX1, FGFBP1, FHL1, FHL2, FST, G0S2, GNAS, GULP1, H1-0, HES1, HOPX, HSPB7, IFI27,
IGF1R, IGFBP5, JUN, KLF5, KLF6, KRT7, LMO3, MAFF, MGP, MIR22HG, MX1, MYBPC1, NEBL, NET1, NFATC3, NFIL3, NPTX2, NQO1, PERP, PHACTR2, PLCB1, PSPH, RAB11FIP1, RGS5, RND3,
SERPINB5, SLC14A1, SLC38A1, SMAD3, TIPARP, WSB1, ZNF165

Decreased expression (51):
SLC46A3, BCHE, TNFSF10, GALNT14, CXCL5, FCGR2A, EFCAB14, MTSS1, LPGAT1, ZNF266, TXNL4B, WT1, RNF167, MYB, CST7, ACTN1, MMP12, NT5DC2, LGALS3BP, TIMM13, STOM, PDZK1IP1, SLC5A6, EMP3, TCN1,
LTF, TLE5, NID1, S100A7, SERPINA1, PDGFC, HSPA2, STK10, PLAT, SLC16A1, SLC7A7, MRPS30, B3GNT1, MNDA, NID2, SLC22A5, RUNX3, FZD7, GATM, LBR, SLC26A2, SLC39A8, CFB, IGHM, TBC1D4,
BASP1
